Organism: Homo sapiens
Source: Harmonizome dataset Tahoe Therapeutics Tahoe 100M Perturbation Atlas
Set type: drug perturbation
Association: gene-drug perturbation associations by differential expression of gene following drug perturbation
Measurement: gene expression by RNA-seq

Increased expression (100):
HSP90B1, GBE1, P4HB, PRELID2, DSCAM, GAPDH, GOLGA4, P4HA1, TMTC2, TTC3, ERO1A, ZNF638, AKAP9, LRBA, ZNF292, KDM4C, TMF1, HELZ, YEATS2, SEC31A, GOLGB1, COPB1, BNIP3L, CANX, MYH9,
TBC1D22A, DSPP, HSPA5, OGA, ERRFI1, KMT2C, RBM39, PRKRIP1, ARF4, GFPT1, KIAA1217, TXNRD1, SLC2A3, FHIP1A, SMG1, KDM2A, PLOD2, CDK19, NPM1, MBD5, MINDY2, HDLBP, SRP54, TNKS, SUCO,
USP34, MON2, RBPJ, COPA, ZC3H11A, IMMP2L, SEC24A, PAPOLA, PCBP2, CLTC, NDRG1, SETD5, PATJ, NBAS, NEBL, BRWD3, MORF4L2, PIK3C2A, PHF3, ACBD3, NUP58, PNISR, ARL5B, EEF2, KMT2E,
ARFGEF3, ANKRD12, COG6, PJA2, TNFRSF10B, VMP1, PLAUR, ZNF654, UBR5, FDPS, TAF15, FNIP1, N4BP2L2, CNOT2, WWC2, WSB1, INSIG2, SBF2, TOR1AIP2, LCOR, HSPA9, RARS1, ZCCHC7, RNF24, BBX

Decreased expression (100):
PTMA, HSP90AA1, TMSB10, TPT1, FAT1, RPL35A, ACTG1, MT2A, RPS8, POTEF, RPS6, TUBA1B, S100A10, KRT8, HMGB1, KRT18, S100A9, RPL23, HSPD1, RPS24, RPLP1, RPLP2, CCND1, RPLP0, EGR1,
RPL26, RPS27A, DCBLD2, WWOX, RPS21, RPS19, RPL34, HMGA2, RPS12, PA2G4, HMGA1, S100A6, CADPS, RPS25, EIF5B, RPS17, SERINC5, RPL37A, RPL31, RPL8, TUBB, RPL11, TPI1, YWHAB, RPL19,
RPS15, NOP56, TUBB4B, HLA-A, PFN1, LMNA, RPL36A, RPS13, IFITM3, RPS3, RPL35, RACK1, MYL12B, RPL12, RPS16, LDHB, PHLDA1, HELLS, IGFBP4, RPL30, RPL9, RPS29, RPS23, MYL12A, RPS14,
MTHFD1L, MKI67, DEK, RPS10, HLA-B, NR2F2, PRDX2, FAF1, CALM1, RPS5, RPL38, HNRNPA2B1, AKAP12, RPL28, FHIT, ATP1B3, RPL27, HSPH1, RAN, KPNB1, CBX3, RPS11, RPL7A, NFAT5, MORC4

Gene set: Fingolimod (hydrochloride)_HCT15
Fingolimod (hydrochloride) perturbation in HCT15 cell line (Tahoe Therapeutics)
